VSX2
Homo sapiens, CM4AI KOLF21J CRISPRi Gene Perturbation Atlas, Harmonizome

Up-regulated genes (228):
ZNF471, MFAP5, GPR151, CCNC, DNAJC18, TMPRSS11F, HNF1B, ANXA8, TMEM275, CEACAM21, C11orf96, DKK1, SLC36A3, TMEM102, TIMM23B, GPRIN3, LRRC10B, LY6G5C, PLPPR4, SLC9A2, MOV10L1, CSTA, KCTD4, AADACL3, OSTN,
KCNC2, DDIT4L, HPGD, FOXP3, ACTL10, ETNPPL, CXCR6, DKK2, RORC, FAM135B, CRYBA1, CASD1, ZNF99, SLC22A13, ALPK2, GCSAM, CA9, DYNLRB2, ZNF503, MAP1LC3C, ARHGAP6, SPRYD4, NXPE1, PRODH2, CFAP184,
INHBA, CRLF2, APLN, SETBP1, COL22A1, C19orf67, PTGS2, NOXO1, TMEM217, TNN, NCOA3, C22orf31, ZNF703, PARP3, CALML6, PADI3, BRDT, GYPE, NAT2, MYO1G, INCA1, BEAN1, CTXND1, PCDH12, CD226,
DOCK11, RFX8, FAM91A1, CFHR4, RPA1, CENPT, LTB4R2, GRXCR2, C22orf42, SLC22A14, RAX, FEZ1, PLAA, GH1, OR2A25, RDH8, GRAP2, ADRB2, DIRAS1, LHB, IL10RA, HCN2, CYP26A1, XPO5, FADS6,
SPMIP11, IFIT1B, VPS13C, LRRC61, LRRC25, H2BK1, KCNK7, SLC39A4, FFAR2, UFSP2, CNGB3, ZC3H12D, PIWIL3, VOPP1, KCNJ8, PLEK2, RFPL3, LARP1, TFEC, C5orf52, TBX1, NALCN, CEMP1, DCAF12L2, CFI,
GUCY2F, RANBP3L, TRIM74, FIS1, GBX2, MEP1B, PPP1R3C, TRAPPC2L, OSCP1, TAS2R4, CCDC107, SLC1A1, ISL2, STON2, AKAP3, NBPF20, TTBK1, SLITRK1, FOXS1, SEC14L3, ADAM2, HAPSTR2, CFAP47, UBA7, SDSL,
FSCN2, MAGED4B, EPB42, ADGRE3, PTPRQ, ACOT12, CCNK, PRKAG3, ARL13A, ZSCAN5B, SLCO1B3, ZNF326, EPGN, CMTM2, ISM2, COL25A1, SIDT1, DEFB134, ARL6IP1, TEX36, PRDM1, RASA1, KANK3, PAX2, HGD,
NUPR1, MMP13, WDR64, RPS6KA4, ARID3B, CALR3, GALNTL5, PEBP4, LY6G6C, TDRD7, KNG1, FAM209B, CYP3A4, RPA4, ITGBL1, SSX3, UBE2NL, PITX2, ZMYND12, AMER3, FBXO40, EIF2S3B, LMO1, RAVER2, EAPP,
PET100, PHOSPHO1, SLC22A25, ZC3H11D, ADGRG1, FGF21, TMEM184A, KCNH3, MMD, PSTPIP1, ANXA9, CHST5, GPR52, LAMP3, ZP1, APOC4, CASQ1, MIX23, IVNS1ABP, HORMAD1, TMEM31, TNIP3, CEP78, GPR87, ESR1,
CDA, FAM9B, UGT2A1
